Organism: Rattus norvegicus
Source: PTMsigDB
Category: sites that change under a treatment, curated by PhosphoSitePlus

Proteins with sites that go up (5):
- Gata4 (GATA binding protein 4): S105 up; S261 up; PMID 11585926, 22227582, 22228770, 25830299
- Rps6kb1 (ribosomal protein S6 kinase B1): T412 up; PMID 11533051, 17562705
- Mapk1 (mitogen activated protein kinase 1): T183 up; PMID 15757502, 19060905
- Gsk3b (glycogen synthase kinase 3 beta): S9 up; PMID 11533051, 15757502, 22228770
- Mapk3 (mitogen activated protein kinase 3): T203 up; Y205 up; PMID 15757502, 19060905

Signature: PHENYLEPHRINE
